Organism: Homo sapiens
Source: DSigDB
Evidence: expression signature from Connectivity Map microarrays

Down in PC3 cells (3):
TAF15 MARCKS YWHAE

Up in PC3 cells (1):
HMOX1

Compound: zaprinast
